Gene set: CRCGN017_MCF10A.TP53.M_24H:F21
Species: Homo sapiens
Database: Harmonizome dataset Carcinogenome Chemical Perturbation Carcinogenicity Signatures
Description: o,o-diethyl o-(4-nitrophenyl) thiophosphate 11.33 um perturbation at 24 h in MCF10A.TP53.M (Carcinogenome)
Set type: small molecule perturbation
Association: gene-small molecule perturbation associations by differential expression of gene following small molecule perturbation
Measurement: gene expression by L1000 assay

Increased expression (17):
PPP1R13B, IDE, UGDH, AGR2, SPAG4, PRKCH, IGHMBP2, PECR, LORICRIN, GIMAP6, SPINK5, TBC1D31, HSD17B8, PSMD10, SOSTDC1, NAA60, LCE2B

Decreased expression (36):
- NUP85 (nucleoporin 85)
- GADD45B (growth arrest and DNA damage inducible beta)
- ADI1 (acireductone dioxygenase 1)
- PRPF4 (pre-mRNA splicing tri-snRNP complex factor PRPF4)
- CD58 (CD58 molecule)
- MRPL58 (mitochondrial ribosomal protein L58)
- G3BP1 (G3BP stress granule assembly factor 1)
- RNF167 (ring finger protein 167)
- MRPS7 (mitochondrial ribosomal protein S7)
- PPP2R3C (protein phosphatase 2 regulatory subunit B''gamma)
- CCNDBP1 (cyclin D1 binding protein 1)
- SUMO4 (small ubiquitin like modifier 4)
- ACOX1 (acyl-CoA oxidase 1)
- KCNK1 (potassium two pore domain channel subfamily K member 1)
- NAT9 (N-acetyltransferase 9)
- FBXO21 (F-box protein 21)
- ANXA2 (annexin A2)
- LLGL2 (LLGL scribble cell polarity complex component 2)
- SLC31A1 (solute carrier family 31 member 1)
- MTFR1 (mitochondrial fission regulator 1)
- TIMP1 (TIMP metallopeptidase inhibitor 1)
- GRB2 (growth factor receptor bound protein 2)
- POLE3 (DNA polymerase epsilon 3, accessory subunit)
- HDHD3 (haloacid dehalogenase like hydrolase domain containing 3)
- SAP30BP (SAP30 binding protein)
- KCTD2 (potassium channel tetramerization domain containing 2)
- PSMD5 (proteasome 26S subunit, non-ATPase 5)
- BSPRY (B-box and SPRY domain containing)
- RGS2 (regulator of G protein signaling 2)
- ANKRD10 (ankyrin repeat domain 10)
- BDNF (brain derived neurotrophic factor)
- GSTT1 (glutathione S-transferase theta 1)
- ALAD (aminolevulinate dehydratase)
- SLC16A3 (solute carrier family 16 member 3)
- ILK (integrin linked kinase)
- JPT1 (Jupiter microtubule associated homolog 1)
